# sulfamonomethoxine-2742

Organism: Homo sapiens
Source: Harmonizome dataset CMAP Signatures of Differentially Expressed Genes for Small Molecules
Set type: small molecule perturbation
Association: gene-small molecule associations by differential expression of gene following small molecule perturbation
Measurement: gene expression by microarray

Increased expression (98):
- ACOXL (acyl-CoA oxidase like)
- ACTA2 (actin alpha 2, smooth muscle)
- ADRA1A (adrenoceptor alpha 1A)
- AFDN (afadin, adherens junction formation factor)
- AGXT (alanine--glyoxylate aminotransferase)
- AKR1C4 (aldo-keto reductase family 1 member C4)
- ANKEF1 (ankyrin repeat and EF-hand domain containing 1)
- APOB (apolipoprotein B)
- ARHGEF26 (Rho guanine nucleotide exchange factor 26)
- BTNL8 (butyrophilin like 8)
- CACNA1G (calcium voltage-gated channel subunit alpha1 G)
- CACNB3 (calcium voltage-gated channel auxiliary subunit beta 3)
- CALD1 (caldesmon 1)
- CCN6 (cellular communication network factor 6)
- CD28 (CD28 molecule)
- CD72 (CD72 molecule)
- CDH2 (cadherin 2)
- CDH4 (cadherin 4)
- CDH6 (cadherin 6)
- CEMP1 (cementum protein 1)
- COL1A1 (collagen type I alpha 1 chain)
- COL8A2 (collagen type VIII alpha 2 chain)
- CRH (corticotropin releasing hormone)
- CSHL1 (chorionic somatomammotropin hormone like 1)
- CUEDC1 (CUE domain containing 1)
- DPP4 (dipeptidyl peptidase 4)
- DSCAM (DS cell adhesion molecule)
- EGOT (eosinophil granule ontogeny transcript)
- ERG28 (ergosterol biosynthesis 28 homolog)
- FAM13C (family with sequence similarity 13 member C)
- FGFR2 (fibroblast growth factor receptor 2)
- FLJ21369
- FOXL1 (forkhead box L1)
- GEM (GTP binding protein overexpressed in skeletal muscle)
- GRK4 (G protein-coupled receptor kinase 4)
- HAMP (hepcidin antimicrobial peptide)
- HLA-DPA1 (major histocompatibility complex, class II, DP alpha 1)
- HLCS (holocarboxylase synthetase)
- HOXD13 (homeobox D13)
- HPSE2 (heparanase 2 (inactive))
- HR (HR lysine demethylase and nuclear receptor corepressor)
- HSD3B2 (hydroxy-delta-5-steroid dehydrogenase, 3 beta- and steroid delta-isomerase 2)
- HSPB6 (heat shock protein family B (small) member 6)
- HTR1D (5-hydroxytryptamine receptor 1D)
- ID4 (inhibitor of DNA binding 4)
- IL1RN (interleukin 1 receptor antagonist)
- IL33R (interleukin 33 receptor)
- JPH3 (junctophilin 3)
- KCNC1 (potassium voltage-gated channel subfamily C member 1)
- KCNJ1 (potassium inwardly rectifying channel subfamily J member 1)
- KLHL22 (kelch like family member 22)
- KPLCE (KPRP N-terminal and LCE C-terminal like protein)
- LENEP (lens epithelial protein)
- MDM2 (MDM2 proto-oncogene)
- MFSD6 (major facilitator superfamily domain containing 6)
- MGAT3 (beta-1,4-mannosyl-glycoprotein 4-beta-N-acetylglucosaminyltransferase)
- MRE11 (MRE11 double strand break repair nuclease)
- MTSS1 (MTSS I-BAR domain containing 1)
- MYO6 (myosin VI)
- NRG1 (neuregulin 1)
- NUDT11 (nudix hydrolase 11)
- OLFM4 (olfactomedin 4)
- OLFML2A (olfactomedin like 2A)
- PADI4 (peptidyl arginine deiminase 4)
- PAPOLB (poly(A) polymerase beta)
- PAX8 (paired box 8)
- PBOV1 (prostate and breast cancer overexpressed 1)
- PCDHB17P (protocadherin beta 17 pseudogene)
- POU1F1 (POU class 1 homeobox 1)
- PPP1R1A (protein phosphatase 1 regulatory inhibitor subunit 1A)
- PRDM12 (PR/SET domain 12)
- PSMD5 (proteasome 26S subunit, non-ATPase 5)
- PTGIS (prostaglandin I2 synthase)
- RUNDC3A (RUN domain containing 3A)
- SCAND2P (SCAN domain containing 2 pseudogene)
- SCIN (scinderin)
- SIGLEC8 (sialic acid binding Ig like lectin 8)
- SIRPA (signal regulatory protein alpha)
- SIX3 (SIX homeobox 3)
- SLC22A7 (solute carrier family 22 member 7)
- SLCO2A1 (solute carrier organic anion transporter family member 2A1)
- SMG7-AS1 (SMG7 antisense RNA 1)
- SOX2 (SRY-box transcription factor 2)
- SPAG8 (sperm associated antigen 8)
- SPRR1A (small proline rich protein 1A)
- SUGCT (succinyl-CoA:glutarate-CoA transferase)
- SYT5 (synaptotagmin 5)
- TBKBP1 (TBK1 binding protein 1)
- TFAP2A (transcription factor AP-2 alpha)
- TIMP3 (TIMP metallopeptidase inhibitor 3)
- TMEM212 (transmembrane protein 212)
- TMPRSS4 (transmembrane serine protease 4)
- TNFRSF11B (TNF receptor superfamily member 11b)
- TRGV5 (T cell receptor gamma variable 5)
- TRPM1 (transient receptor potential cation channel subfamily M member 1)
- ZNF235 (zinc finger protein 235)
- ZNF407 (zinc finger protein 407)
- ZNF81 (zinc finger protein 81)

Decreased expression (97):
RHOH, CEP97, RNF122, TIMM50, MEP1B, NR1H3, TRPS1, MVP, ASPSCR1, NFKBIL1, CHRNA9, MDM4, C8orf44, GPR22, TSPYL2, LIG4, PRICKLE3, H3C10, N4BP2L2-IT2, CCDC57, SMARCD3, ZNF254, EFNA3, HAAO, TGFBR1,
ZNF492, ENTPD7, VN1R1, KCTD7, SCN10A, ANKH, PLEKHF1, DYNC2H1, CARF, BMERB1, LYPLA2P1, C1orf56, FKBP9, ATG16L1, AMDHD2, TRIM25, ZFHX4, TMEM209, TNFSF14, LSP1, DGKG, PCBP4, BMP15, ALKBH4, PYCR3,
ALDH2, DRC9, PDE6H, ZNF177, KIF3C, TMEM242, PIR, PLA2G12A, KIAA0753, PDPR, CD300C, ZNF225, RIN1, CFP, GMEB1, PAK1, COLQ, ZNF34, INCENP, NFE2L3, USP5, MAP3K8, ACTR8, GNG7, RHBDF1,
SUV39H2, GNL1, GRIP2, SNAPC2, IDI2-AS1, KCTD20, GK3, SYCP2, H2BC10, SYNC, NCALD, MAP4K2, CHMP6, PLD3, CLEC2D, H1-4, RRAGB, NUDT18, TCTN2, TPM3, CEP295, PRDM1
